DA-32-QL71_0.1uM
Homo sapiens, Harmonizome dataset NIBR DRUG-seq U2OS MoA Box Gene Expression Profiles

Dose=0.1uM, Namodenoson, Adenosine A3 Agonists targeting ADORA3 (Novartis, 3035850)

Link: https://pubchem.ncbi.nlm.nih.gov/compound/3035850
Set type: drug perturbation
Association: gene-drug perturbation associations by differential expression of gene following drug perturbation
Measurement: gene expression by RNA-seq

Increased expression (11):
RPS13, RPL31, RNF181, RPL26, MYL12B, CCNB1, RPS27A, FAU, NDUFB11, RPL9, UBA52

Decreased expression (20):
- ATP6V0C (ATPase H+ transporting V0 subunit c)
- SMG1 (SMG1 nonsense mediated mRNA decay associated PI3K related kinase)
- ARF1 (ARF GTPase 1)
- CCNI (cyclin I)
- TPTEP2-CSNK1E (TPTEP2-CSNK1E readthrough)
- VPS72 (vacuolar protein sorting 72 homolog)
- MRPS2 (mitochondrial ribosomal protein S2)
- BCAP31 (B cell receptor associated protein 31)
- UBE2C (ubiquitin conjugating enzyme E2 C)
- MARCKSL1 (MARCKS like 1)
- SERPINH1 (serpin family H member 1)
- MBOAT7 (membrane bound acylglycerophosphatidylinositol O-acyltransferase MBOAT7)
- LZTS2 (leucine zipper tumor suppressor 2)
- PPM1G (protein phosphatase, Mg2+/Mn2+ dependent 1G)
- CFAP20 (cilia and flagella associated protein 20)
- SLC75A1 (solute carrier family 75 member 1)
- DDX11 (DEAD/H-box helicase 11)
- EML3 (EMAP like 3)
- TNFRSF10B (TNF receptor superfamily member 10b)
- ENO1 (enolase 1)
